# AC-54-FR31_0.01uM

Organism: Homo sapiens
Source: Harmonizome dataset NIBR DRUG-seq U2OS MoA Box Gene Expression Profiles
Set type: drug perturbation
Association: gene-drug perturbation associations by differential expression of gene following drug perturbation
Measurement: gene expression by RNA-seq

Dose=0.01uM, Miglustat, Ceramide Glucosyltransferase Inhibitors;SGLT-3 Activators;alpha-Glucosidase Inhibitors;Pharmacological Chaperones targeting GAA, SLC5A4, UGCG (Novartis, 51634)

Increased expression (3):
- PPIB (peptidylprolyl isomerase B)
- MTHFD1 (methylenetetrahydrofolate dehydrogenase, cyclohydrolase and formyltetrahydrofolate synthetase 1)
- MT2A (metallothionein 2A)

Decreased expression (9):
RPS4X, CLPTM1L, TMSB4X, DHRS2, RPS3, RPL11, RAB24, MAGED1, TFDP1

Link: https://pubchem.ncbi.nlm.nih.gov/compound/51634
